# BRD-K12906962_-666_HT29_6.0_h_10.0_um

Organism: Homo sapiens
Source: Harmonizome dataset LINCS L1000 CMAP Signatures of Differentially Expressed Genes for Small Molecules
Set type: small molecule perturbation
Association: gene-small molecule associations by differential expression of gene following small molecule perturbation
Measurement: gene expression by L1000 assay

Increased expression (30):
QPRT, CCL13, STAG2, NUPR1, KRAS, CYP51A1, MTSS1, PHGDH, LSS, CCNG2, DHRS2, HMGCR, TOX3, BAMBI, DDIT4, VEZF1, SQSTM1, TOB1, FADS1, RNF128, SQLE, HMGCS1, H2BC8, GNAQ, DPYSL2,
1060P11.3, INSIG1, SREBF2, GRB7, TMT1A

Decreased expression (27):
- ACP3 (acid phosphatase 3)
- ADGRL2 (adhesion G protein-coupled receptor L2)
- ALOX5 (arachidonate 5-lipoxygenase)
- CDC25A (cell division cycle 25A)
- CEACAM1 (CEA cell adhesion molecule 1)
- CLC (Charcot-Leyden crystal galectin)
- CST7 (cystatin F)
- DEFA4 (defensin alpha 4)
- FOS (Fos proto-oncogene, AP-1 transcription factor subunit)
- FOSL1 (FOS like 1, AP-1 transcription factor subunit)
- GNAS (GNAS complex locus)
- HBB (hemoglobin subunit beta)
- IER3 (immediate early response 3)
- LGALS3BP (galectin 3 binding protein)
- MPO (myeloperoxidase)
- MYC (MYC proto-oncogene, bHLH transcription factor)
- NEFH (neurofilament heavy chain)
- NKX3-1 (NK3 homeobox 1)
- NPY (neuropeptide Y)
- ODC1 (ornithine decarboxylase 1)
- PRR7 (proline rich 7, synaptic)
- PTGIS (prostaglandin I2 synthase)
- RPIA (ribose 5-phosphate isomerase A)
- SLC5A6 (solute carrier family 5 member 6)
- STOM (stomatin)
- TARP (TCR gamma alternate reading frame protein)
- TNS1 (tensin 1)
